Gene set: BRD-K58795356
Species: Homo sapiens
Database: Harmonizome dataset LINCS L1000 CMAP Chemical Perturbation Consensus Signatures
Set type: small molecule perturbation
Association: gene-small molecule associations by differential expression of gene following small molecule perturbation
Measurement: gene expression by L1000 assay

Increased expression (215):
CBR1 RUVBL2 HSP90B2P ITGB5 STK25 BCS1L ANAPC15 UCHL1 GSTP1 CEACAM6 DNAAF5 THAP4 STK16 CRLF1 RAB3D SMU1 FEV AKR1B1 C8orf44 PERP STX1A LPAR3 ZFTRAF1 ICAM3 TRMT112
CYP27A1 GATA2 KIT NOC2L ZNRD2 MYO1B ASMTL FTL NQO1 SEMA3F NDUFS8 DCAKD MRPS34 BFAR HACD3 BCL11A CTNNBIP1 GTF2IRD1 NDUFA3 P2RX5 TMEM209 LINC00623 NOP10 NELFCD DEAF1
DBNDD1 CHRNB1 CAPG TALDO1 ATG7 XAF1 ETS2 KRT6A MCF2L ARPC1A ZBTB7B DDN KCNA3 DFFA GM2A FBXL18 RPL29 ORAI2 AKT2 CD48 RFC2 NCAPD2 RRAGA NCLN STOML2
COPS7B MOCS3 SUGCT NTHL1 BDH1 IFT88 POLR2L TUBA4A PSMA7 PAFAH1B2 C19orf53 TIMM10 CAPN10 OAS2 MARK2 MTA2 NUP62 ARRB1 EIF3I ALKBH4 PTPRT DDX56 CDC37 PAX8 NSUN5
LRRK1 SNRPD2 RIC8A MRPL23 CACNB3 MALT1 FBXL2 HMGB1 GSTM2 ARHGEF17 CYBA TGIF2 RUNX2 LYN CHMP2A PPP1R14B C1orf35 UQCC1 SLC29A2 GTF2F1 LY86 CIAO1 CD1D CD37 RPL35
NDUFA7 NQO2 LAMTOR2 PPP2R2D MAL CAPN1 PPP1R7 RSL1D1 ELOB ATF7 ADCY9 GSTM1 TNS4 SLC9D1 FUZ SLC2A4RG ST6GALNAC2 ZNF335 SEPTIN4 HRAS INTS11 ABCB8 STAT2 SLC6A6 JAM3
SLC41A3 SELENOW AMBRA1 MGAT4B N4BP3 PPIB DNAAF11 CDK6 PYCARD UCP3 INF2 GTF2I GNB1L LINC00474 HINT1 EIF2S3 BORCS8 GPX7 TFAP2A RPL18 TTLL4 RPS11 NRSN2 UNC93B1 GADD45GIP1
RIGI MEN1 TPX2 IFIH1 HDAC6 SAMD9 NDC1 IFIT3 MRPL57 PILRB ZMAT4 HOXC10 SDC1 DVL1 CTSS ASB6 MEF2C AGPS HOXA3 HSF1 PTENP1 GPX1 CSTB MUC4 COPS8
ALG12 CLCA2 EPHA4 CSNK1G2 CAPN11 PDE4DIP NT5C3A SACK1E STT3A MYOG GMDS KLC2 ZNF276 PCSK2 RRP9

Decreased expression (224):
HS2ST1, GAA, PTBP2, YTHDC2, ZFAND6, CLCN5, ZDHHC17, KCTD9, AHI1, OXSR1, RAB3GAP1, STXBP3, NOVA1, WWOX, GOSR1, KAT2B, CCDC47, CCL2, PROX1, SECISBP2L, TDG, CILK1, GCC2, ADAMTS9, TMEM39A,
PCSK5, SMC5, OPRPN, LIMS1, ZC3H11A, NGLY1, SLC6A2, EXOG, TMEM165, TMX4, RALGAPA1, RBBP7, MAN2B1, PKNOX2, TWF1, PIM1, MEAF6, MYO9A, SEPTIN7, NHLRC2, MAGEA1, SPAST, ZNF140, APOOL, PAFAH1B1,
GAD1, ENPP2, TRIM33, TUG1, SOCS3, ZFYVE16, METTL4, VPS4B, BNIP3L, PLK4, DYNC1LI1, ARHGAP5, ZNF180, BPNT1, ACSL1, TBK1, MATN2, SRSF11, TMED5, PLSCR2, CCNA2, EFNA1, ZNF268, RRP15, OR1G1,
PRKAR1A, DENR, SNX19, DDX5, YEATS4, BUB3, PTPRZ1, ABCA8, CENPQ, SLC30A10, TMEM87A, TBC1D15, INHBE, SNX4, TVP23B, DHX15, PTPN2, ZCCHC10, SLC35A5, PDHA2, PLCXD1, AGA, CCDC93, PLAGL1, REST,
SCN9A, TTC19, LRRC49, ST8SIA1, ATP2B1, KIF11, LAPTM4A, PRDM4, ODR4, QSOX1, C5orf22, PCSK1, CD209, RAB5A, MAOB, ETAA1, OR1E1, MED23, LAMA2, PDZRN3, PANK3, LTN1, RYBP, SCN1A, COL9A1,
CEP192, CD4, PRSS16, SYNE2, GOLGB1, SLC35F5, SERPINA6, A4GNT, KIFBP, NR1H4, DMXL1, FOXJ3, SRSF5, SEC24A, ENTPD4, FILIP1L, HMGN4, NR5A2, GNAT3, GOLPH3, EP300, TNXB, CPB1, GDAP2, HNRNPR,
TRAPPC13, CYP2U1, CEP97, STX2, PRPSAP2, MOB1A, STAG1, GARS1, ZCCHC8, MMP26, CYLC2, FAM111A, NPPB, AVPR2, BLTP3B, KCTD3, SNX10, QKI, LSAMP, PSIP1, ITGA9, CTNS, UBE3A, ZNF236, FNBP1L,
CRLF3, FAM13B, MAP4K5, CMA1, CFH, CHTOP, B4GALT4, GMFB, KCNK10, UNC50, NLGN4X, LUC7L3, DMTF1, EIF4A2, DNAJB14, ATF5, CPEB3, ADAM23, CD36, ZNF654, MMP20, VEZF1, C1QB, H3-3B, LRP4,
LRRC36, NEK7, DEK, SFRP5, CX3CL1, PHLPP2, SNX29P2, RBL1, NCOA1, DPP8, CCT6B, ZNF451, C10orf88, AAGAB, SFPQ, ABL2, PCNX4, TAF1B, C5orf15, FECH, TMEM131L, NBR1, VPS13C, ACTR8
